Procainamide (hydrochloride)_hTERT-HPNE
Homo sapiens, Harmonizome dataset Tahoe Therapeutics Tahoe 100M Perturbation Atlas

Procainamide (hydrochloride) perturbation in hTERT-HPNE cell line (Tahoe Therapeutics)

Set type: drug perturbation
Association: gene-drug perturbation associations by differential expression of gene following drug perturbation
Measurement: gene expression by RNA-seq

Increased expression (100):
- HSPA5 (heat shock protein family A (Hsp70) member 5)
- SOD2 (superoxide dismutase 2)
- GAPDH (glyceraldehyde-3-phosphate dehydrogenase)
- MDM2 (MDM2 proto-oncogene)
- GBE1 (1,4-alpha-glucan branching enzyme 1)
- ELL2 (elongation factor for RNA polymerase II 2)
- ARHGAP21 (Rho GTPase activating protein 21)
- GOLGA4 (golgin A4)
- VMP1 (vacuole membrane protein 1)
- ALCAM (activated leukocyte cell adhesion molecule)
- SPAG9 (sperm associated antigen 9)
- NAMPT (nicotinamide phosphoribosyltransferase)
- PDE4D (phosphodiesterase 4D)
- CLTC (clathrin heavy chain)
- FNDC3B (fibronectin type III domain containing 3B)
- ATP2B1 (ATPase plasma membrane Ca2+ transporting 1)
- DUSP10 (dual specificity phosphatase 10)
- RB1CC1 (RB1 inducible coiled-coil 1)
- OGA (O-GlcNAcase)
- TM4SF1 (transmembrane 4 L six family member 1)
- KDM3A (lysine demethylase 3A)
- DSCAM (DS cell adhesion molecule)
- RUNX1 (RUNX family transcription factor 1)
- TRIO (trio Rho guanine nucleotide exchange factor)
- ROBO2 (roundabout guidance receptor 2)
- ITGB1 (integrin subunit beta 1)
- AP3B1 (adaptor related protein complex 3 subunit beta 1)
- ATP1B3 (ATPase Na+/K+ transporting subunit beta 3)
- CENPF (centromere protein F)
- BHLHE40 (basic helix-loop-helix family member e40)
- FNDC3A (fibronectin type III domain containing 3A)
- HSP90AB1 (heat shock protein 90 alpha family class B member 1)
- HIF1A (hypoxia inducible factor 1 subunit alpha)
- SQSTM1 (sequestosome 1)
- AKAP9 (A-kinase anchoring protein 9)
- NUP58 (nucleoporin 58)
- CXCL8 (C-X-C motif chemokine ligand 8)
- SEC31A (SEC31 homolog A, COPII component)
- RARS1 (arginyl-tRNA synthetase 1)
- APOLD1 (apolipoprotein L domain containing 1)
- SRGN (serglycin)
- UBR4 (ubiquitin protein ligase E3 component n-recognin 4)
- BBX (BBX high mobility group box domain containing)
- DIAPH3 (diaphanous related formin 3)
- KIAA1217 (KIAA1217)
- RNF145 (ring finger protein 145)
- BIRC6 (baculoviral IAP repeat containing 6)
- COG6 (component of oligomeric golgi complex 6)
- PNPLA8 (patatin like domain 8, phospholipase A2)
- GSK3B (glycogen synthase kinase 3 beta)
- PID1 (phosphotyrosine interaction domain containing 1)
- MBD5 (methyl-CpG binding domain protein 5)
- PHIP (PHIP subunit of CUL4-Ring ligase complex)
- SEC24A (SEC24 homolog A, COPII component)
- PSME4 (proteasome activator subunit 4)
- ANXA5 (annexin A5)
- LCORL (ligand dependent nuclear receptor corepressor like)
- TRPC4 (transient receptor potential cation channel subfamily C member 4)
- RRBP1 (ribosome binding protein 1)
- HERC4 (HECT and RLD domain containing E3 ubiquitin protein ligase 4)
- ARFIP1 (ARF interacting protein 1)
- CRIM1 (cysteine rich transmembrane BMP regulator 1)
- CDC27 (cell division cycle 27)
- IFIT2 (interferon induced protein with tetratricopeptide repeats 2)
- INTS6 (integrator complex subunit 6)
- TM9SF3 (transmembrane 9 superfamily member 3)
- MAP3K2 (mitogen-activated protein kinase kinase kinase 2)
- MIER1 (MIER1 transcriptional regulator)
- ENO1 (enolase 1)
- PALM2AKAP2 (PALM2 and AKAP2 fusion)
- MXI1 (MAX interactor 1, dimerization protein)
- FBXW7 (F-box and WD repeat domain containing 7)
- ZNF292 (zinc finger protein 292)
- NFKBIZ (NFKB inhibitor zeta)
- SEC23IP (SEC23 interacting protein)
- PER1 (period circadian regulator 1)
- RAD21 (RAD21 cohesin complex component)
- TM9SF2 (transmembrane 9 superfamily member 2)
- CANX (calnexin)
- MBNL2 (muscleblind like splicing regulator 2)
- HIVEP2 (HIVEP zinc finger 2)
- ZNF451 (zinc finger protein 451)
- GPBP1L1 (GC-rich promoter binding protein 1 like 1)
- LDHA (lactate dehydrogenase A)
- PIKFYVE (phosphoinositide kinase, FYVE-type zinc finger containing)
- DENND4A (DENN domain containing 4A)
- NAA35 (N-alpha-acetyltransferase 35, NatC auxiliary subunit)
- SEPTIN2 (septin 2)
- PPP2R5E (protein phosphatase 2 regulatory subunit B'epsilon)
- NPM1 (nucleophosmin 1)
- WDR43 (WD repeat domain 43)
- NFE2L1 (NFE2 like bZIP transcription factor 1)
- COPA (coat protein complex I subunit alpha)
- HELZ (helicase with zinc finger)
- FAM13A (family with sequence similarity 13 member A)
- HNRNPU (heterogeneous nuclear ribonucleoprotein U)
- ANLN (anillin, actin binding protein)
- SEC23A (SEC23 homolog A, COPII component)
- HDLBP (high density lipoprotein binding protein)
- DNAJC10 (DnaJ heat shock protein family (Hsp40) member C10)

Decreased expression (100):
COL6A3, AKAP12, PRKG1, NALF1, INHBA, VIM, COL1A1, ADAMTS12, COL6A2, FN1, MMP1, MYO10, COL6A1, OXR1, SPARC, COL1A2, HMGA2, FBN1, SERPINE1, PITPNC1, EMP1, PDE3A, ASPH, ADAMTS6, PAPPA,
TMSB10, HLA-B, TPT1, CLMP, CAVIN1, LIMS1, LTBP1, FRMD4A, CDH13, PRRX1, SEMA5A, ADGRB3, NPTX1, MMAB, SIPA1L3, TGFBI, SAMD3, TMEM165, NAV1, TIMP1, DIAPH2, CD44, RAI14, TMEM158, GLIS3,
CEMIP, ARHGAP22, NDRG1, NCKAP5, AHNAK, CA12, COL5A1, ANTXR2, CCDC102B, COL5A2, SLIT2, EHBP1, MED13L, KIAA1549L, SASH1, CALM1, TFPI2, UBE2E2, MAML3, COL3A1, ABI3BP, VCAN, STXBP5, ITGA11, TPM4,
ERO1A, HLA-A, NRP1, AGAP1, AKAP13, PRSS23, MARCKS, IGF2BP2, ABCA1, ITPR1, TCEAL9, RPL35A, EGFR, CUX1, PKM, FRMD6, RFX8, GREM1, PDE8A, UACA, DOCK5, MAP4K4, ZEB1, PLOD2, MGAT5
